Organism: Mus musculus
Source: Enrichr library HDSigDB Mouse 2021
Set type: gene signatures collected for Huntington's disease research
Resource: https://www.hdinhd.org/

Genes (281):
Igfbp7, Plat, Sod2, Itga6, Tacc1, Trim38, Gstm2, Boc, Cd81, Twsg1, Mboat2, Lpar6, Dock11, Ccnd2, Aldh18a1, Birc3, Atp6ap2, Sptbn1, Aldh1a3, Gng11, Anxa1, Iscu, Thbs4, Calm2, Grk3,
Msantd3, Map2k1, Mllt11, Ahnak2, Nnmt, Myh11, Pgrmc1, Tmem135, Thbs1, Anapc10, Me2, Gpc6, Ptgfr, Npc2, Anxa5, Sbds, Cp, Slc38a6, Sparc, Rimklb, Cd44, Fibin, Cdh11, Tram1, Prelp,
Nr4a2, Emp1, Gucy1b1, Pls3, Egf, Vcan, Tagln, Nes, Chn1, Fabp4, Sdcbp, Rgs2, Igfbp4, Hnrnpab, Gsr, Atp1b3, Tmem87a, Tgfbi, Map1b, Chrdl1, Mctp1, Osmr, Sat1, Osbpl3, Plk2,
Antxr1, Dcn, Prkag2, Myof, Aldh1a7, Picalm, Kctd10, Nrn1, Cd47, Aspn, Tuba1c, Fmod, Timp2, Ei24, Swap70, B2m, Plekhh2, Cpxm2, Tbc1d16, Cmklr1, Hnrnpm, Cnn3, Tagln2, Nmi, Sptssa,
Cd9, Fam174a, Snai2, Ckb, Dpy30, Sfrp1, Bhmt2, Atl3, Cald1, Tiam2, Actg1, Abhd2, Larp6, Resf1, Eno1b, Klhl5, Anxa2, Pltp, Plvap, Abca1, Tmem161b, Erh, Spire1, Prss23, Myo1b,
Errfi1, Pdcd4, Mcam, Ncam1, Lrp1, Tnnt2, Pmp22, Gsdme, Tuba1b, Soat1, Sik2, Entpd1, Dnajb6, Aox1, Btg1, Adi1, Cd53, Spg21, Plod2, Ppp2r1b, Prxl2a, Csgalnact1, Pik3r3, Hgsnat, Slc43a3,
Srsf9, Sh3pxd2a, Perp, Cbl, Efemp1, Antxr2, Ptp4a3, Snx33, Penk, Tmem45a, Tmem98, Tspan6, Fth1, Adam21, Ctss, Itgb1bp1, Pygl, Pecam1, Zfp36l1, Rnf130, Srgn, Postn, Map1a, Dab2, Arhgdib,
Hnrnph1, Prcp, Plscr4, Cxcl12, Parva, Aoah, Calm3, Msn, Carhsp1, Aoc3, Steap4, Ucp2, Tbc1d2b, Psma3, Mapre1, Macf1, Copz2, Kdr, Nipal2, Tnfaip8l3, Ptpn13, Epb41l3, Meox1, Fgl2, Sod1,
Ywhah, Lum, Myo1d, Ccdc3, Ebf2, Acta2, Clic4, Plpp1, Map3k5, Cyb5a, Thy1, Gca, Slc38a1, Jpt1, Elovl5, Eps8, Adgrl4, Slc2a3, Pip4p2, Cd109, Cysltr1, Lipa, Dynlt3, Dynll1, Eno2,
Crim1, Ets1, Pparg, Cnn2, Gpc3, Gpr137b, Ndrg1, Mpc1, Katnal1, Itga5, Lair1, Ddx5, Tspan13, Gpx3, Plin3, Ecm2, Tgfbr2, Rab31, Fhod1, Psmd14, Ppcs, Eif4a2, Eya1, Bnc2, Rbms2,
Htatip2, Tuba1a, Nr4a3, Atp1a1, Ephx1, Myh9, Aak1, Nqo1, Prune2, Vim, Ccn2, Rbpms, Pts, Hsd17b11, Igf2, Dync1i1, Nipsnap3b, Uchl1, mt-Nd6, Esyt1, Sh3bgrl, Tnc, Prkx, Acaa2, Slc35d2,
Tyw3, Cbx5, Jag1, Pitpnb, Cd163, Flna

Set: Genes Down-Regulated In Myotonic Dystrophy 2 Vs Non-Myotonic Dystrophy Markers In Human Skeletal Muscle GSE48828
Study: GSE48828
